BRD-K94325918_-666_SW620_6.0_h_10.0_um
Homo sapiens, Harmonizome dataset LINCS L1000 CMAP Signatures of Differentially Expressed Genes for Small Molecules

Set type: small molecule perturbation
Association: gene-small molecule associations by differential expression of gene following small molecule perturbation
Measurement: gene expression by L1000 assay

Increased expression (86):
- 1060P11.3
- AKR1C1 (aldo-keto reductase family 1 member C1)
- AKR1C2 (aldo-keto reductase family 1 member C2)
- AKR1C3 (aldo-keto reductase family 1 member C3)
- AREG (amphiregulin)
- ATP2B1 (ATPase plasma membrane Ca2+ transporting 1)
- BCL6 (BCL6 transcription repressor)
- BTG2 (BTG anti-proliferation factor 2)
- C6orf62 (chromosome 6 open reading frame 62)
- CAMK2N1 (calcium/calmodulin dependent protein kinase II inhibitor 1)
- CAV1 (caveolin 1)
- CCL20 (C-C motif chemokine ligand 20)
- CD24 (CD24 molecule)
- CD55 (CD55 molecule (Cromer blood group))
- CDKN1A (cyclin dependent kinase inhibitor 1A)
- CHAC1 (ChaC glutathione specific gamma-glutamylcyclotransferase 1)
- CLCA2 (chloride channel accessory 2)
- CTSK (cathepsin K)
- CXCL8 (C-X-C motif chemokine ligand 8)
- DDIT4 (DNA damage inducible transcript 4)
- DKK1 (dickkopf Wnt signaling pathway inhibitor 1)
- DST (dystonin)
- DUSP5 (dual specificity phosphatase 5)
- EGR1 (early growth response 1)
- EGR3 (early growth response 3)
- EIF5A (eukaryotic translation initiation factor 5A)
- EMP1 (epithelial membrane protein 1)
- EPCAM (epithelial cell adhesion molecule)
- EZR (ezrin)
- FOSL1 (FOS like 1, AP-1 transcription factor subunit)
- FXYD3 (FXYD domain containing ion transport regulator 3)
- GATA3 (GATA binding protein 3)
- HMOX1 (heme oxygenase 1)
- HSPA8 (heat shock protein family A (Hsp70) member 8)
- IER3 (immediate early response 3)
- IFRD1 (interferon related developmental regulator 1)
- JUNB (JunB proto-oncogene, AP-1 transcription factor subunit)
- KLF10 (KLF transcription factor 10)
- KLF4 (KLF transcription factor 4)
- KRT17 (keratin 17)
- KRT5 (keratin 5)
- KRT6A (keratin 6A)
- KRT6B (keratin 6B)
- KYNU (kynureninase)
- LAMA3 (laminin subunit alpha 3)
- LAMC2 (laminin subunit gamma 2)
- LYPD3 (LY6/PLAUR domain containing 3)
- MAFF (MAF bZIP transcription factor F)
- MCL1 (MCL1 apoptosis regulator, BCL2 family member)
- MIR22HG (MIR22 host gene)
- MMP10 (matrix metallopeptidase 10)
- MMP3 (matrix metallopeptidase 3)
- NFKBIA (NFKB inhibitor alpha)
- NPAS2 (neuronal PAS domain protein 2)
- PCSK1 (proprotein convertase subtilisin/kexin type 1)
- PI3 (peptidase inhibitor 3)
- PLAUR (plasminogen activator, urokinase receptor)
- PLXNA1 (plexin A1)
- PSAT1 (phosphoserine aminotransferase 1)
- PTGES (prostaglandin E synthase)
- PTP4A1 (protein tyrosine phosphatase 4A1)
- PTX3 (pentraxin 3)
- RHOB (ras homolog family member B)
- RND3 (Rho family GTPase 3)
- S100A2 (S100 calcium binding protein A2)
- S100A7 (S100 calcium binding protein A7)
- SAT1 (spermidine/spermine N1-acetyltransferase 1)
- SERPINA1 (serpin family A member 1)
- SERPINE1 (serpin family E member 1)
- SERPINF1 (serpin family F member 1)
- SFN (stratifin)
- SGK1 (serum/glucocorticoid regulated kinase 1)
- SIK1 (salt inducible kinase 1)
- SLC20A1 (solute carrier family 20 member 1)
- SLC44A4 (solute carrier family 44 member 4)
- SOX9 (SRY-box transcription factor 9)
- TCIM (transcriptional and immune response regulator)
- TFRC (transferrin receptor)
- THBS1 (thrombospondin 1)
- TRIB3 (tribbles pseudokinase 3)
- TSC22D2 (TSC22 domain family member 2)
- TUBB2A (tubulin beta 2A class IIa)
- TUFT1 (tuftelin 1)
- TXNRD1 (thioredoxin reductase 1)
- XBP1 (X-box binding protein 1)
- ZFP36L2 (ZFP36 like 2 zinc finger CCCH-type)

Decreased expression (31):
- ADGRF5 (adhesion G protein-coupled receptor F5)
- ANXA6 (annexin A6)
- CCL5 (C-C motif chemokine ligand 5)
- CD200 (CD200 molecule)
- CD320 (CD320 molecule)
- CDKN2A (cyclin dependent kinase inhibitor 2A)
- CPM (carboxypeptidase M)
- CSRP2 (cysteine and glycine rich protein 2)
- CTSB (cathepsin B)
- H2BC8 (H2B clustered histone 8)
- ITGAE (integrin subunit alpha E)
- LGALS1 (galectin 1)
- LPL (lipoprotein lipase)
- LYRM1 (LYR motif containing 1)
- MAF (MAF bZIP transcription factor)
- MAOA (monoamine oxidase A)
- MRPL23 (mitochondrial ribosomal protein L23)
- MRPS16 (mitochondrial ribosomal protein S16)
- NDUFA7 (NADH:ubiquinone oxidoreductase subunit A7)
- NELL2 (neural EGFL like 2)
- NR2F2 (nuclear receptor subfamily 2 group F member 2)
- OLFML2A (olfactomedin like 2A)
- PHYH (phytanoyl-CoA 2-hydroxylase)
- PLK1 (polo like kinase 1)
- PRG2 (proteoglycan 2, pro eosinophil major basic protein)
- RARRES2 (retinoic acid receptor responder 2)
- SLC26A2 (solute carrier family 26 member 2)
- STUB1 (STIP1 homology and U-box containing protein 1)
- SYNM (synemin)
- TNS1 (tensin 1)
- UGT2B28 (UDP glucuronosyltransferase family 2 member B28)
